LJP006 HS578T 24H-withaferin-a-1.11
Homo sapiens, Enrichr library LINCS L1000 Chem Pert

Set type: genes differentially expressed after treatment with a drug or compound
Resource: https://clue.io/

Up-regulated or higher (40):
- HMOX1 (heme oxygenase 1)
- CENPE (centromere protein E)
- GAL (galanin and GMAP prepropeptide)
- CA12 (carbonic anhydrase 12)
- KYNU (kynureninase)
- HSPH1 (heat shock protein family H (Hsp110) member 1)
- EZH2 (enhancer of zeste 2 polycomb repressive complex 2 subunit)
- NTS (neurotensin)
- CHI3L1 (chitinase 3 like 1)
- FTH1 (ferritin heavy chain 1)
- KIF20A (kinesin family member 20A)
- PERP (p53 apoptosis effector related to PMP22)
- STC1 (stanniocalcin 1)
- DRC9 (dynein regulatory complex subunit 9)
- SERPINB5 (serpin family B member 5)
- EMX2 (empty spiracles homeobox 2)
- KLK11 (kallikrein related peptidase 11)
- E2F2 (E2F transcription factor 2)
- ZNF318 (zinc finger protein 318)
- PI3 (peptidase inhibitor 3)
- PLK1 (polo like kinase 1)
- AURKA (aurora kinase A)
- H2BC8 (H2B clustered histone 8)
- CXCL5 (C-X-C motif chemokine ligand 5)
- PLA2G2A (phospholipase A2 group IIA)
- JMJD6 (jumonji domain containing 6, arginine demethylase and lysine hydroxylase)
- MCOLN1 (mucolipin TRP cation channel 1)
- GLIPR1 (GLI pathogenesis related 1)
- HTATIP2 (HIV-1 Tat interactive protein 2)
- KPNA2 (karyopherin subunit alpha 2)
- PITPNC1 (phosphatidylinositol transfer protein cytoplasmic 1)
- AKR1B10 (aldo-keto reductase family 1 member B10)
- VAMP8 (vesicle associated membrane protein 8)
- DDC (dopa decarboxylase)
- BAG3 (BAG cochaperone 3)
- PLIN2 (perilipin 2)
- SPINT2 (serine peptidase inhibitor, Kunitz type 2)
- TUBA4A (tubulin alpha 4a)
- MAPKAPK5 (MAPK activated protein kinase 5)
- CKS2 (CDC28 protein kinase regulatory subunit 2)

Down-regulated or lower (83):
- FLRT3 (fibronectin leucine rich transmembrane protein 3)
- ADIRF (adipogenesis regulatory factor)
- RARRES2 (retinoic acid receptor responder 2)
- DKK3 (dickkopf Wnt signaling pathway inhibitor 3)
- SULF1 (sulfatase 1)
- POSTN (periostin)
- GLUL (glutamate-ammonia ligase)
- ZEB2 (zinc finger E-box binding homeobox 2)
- PKIA (cAMP-dependent protein kinase inhibitor alpha)
- EFEMP1 (EGF-like fibulin extracellular matrix protein 1)
- GADD45B (growth arrest and DNA damage inducible beta)
- NEFL (neurofilament light chain)
- ARL4C (ARF like GTPase 4C)
- ASPN (asporin)
- NEDD9 (neural precursor cell expressed, developmentally down-regulated 9)
- FGG (fibrinogen gamma chain)
- GPM6A (glycoprotein M6A)
- SFTPB (surfactant protein B)
- BGN (biglycan)
- TM4SF1 (transmembrane 4 L six family member 1)
- PCCB (propionyl-CoA carboxylase subunit beta)
- XPO7 (exportin 7)
- PTGIS (prostaglandin I2 synthase)
- THBS2 (thrombospondin 2)
- ACTA2 (actin alpha 2, smooth muscle)
- EMP1 (epithelial membrane protein 1)
- AHR (aryl hydrocarbon receptor)
- ANK3 (ankyrin 3)
- GSTT1 (glutathione S-transferase theta 1)
- MARCKS (myristoylated alanine rich protein kinase C substrate)
- MGP (matrix Gla protein)
- WWTR1 (WW domain containing transcription regulator 1)
- NEFH (neurofilament heavy chain)
- PLN (phospholamban)
- ATP1B1 (ATPase Na+/K+ transporting subunit beta 1)
- EXT1 (exostosin glycosyltransferase 1)
- LAMB1 (laminin subunit beta 1)
- OGT (O-linked N-acetylglucosamine (GlcNAc) transferase)
- MCL1 (MCL1 apoptosis regulator, BCL2 family member)
- STAT1 (signal transducer and activator of transcription 1)
- MYH10 (myosin heavy chain 10)
- DPYD (dihydropyrimidine dehydrogenase)
- C2CD5 (C2 calcium dependent domain containing 5)
- PCLAF (PCNA clamp associated factor)
- GSTM3 (glutathione S-transferase mu 3)
- INHBA (inhibin subunit beta A)
- CLNS1A (chloride nucleotide-sensitive channel 1A)
- RHOBTB1 (Rho related BTB domain containing 1)
- RGS5 (regulator of G protein signaling 5)
- LRRN3 (leucine rich repeat neuronal 3)
- MYLK (myosin light chain kinase)
- MATN2 (matrilin 2)
- PDLIM1 (PDZ and LIM domain 1)
- TMEM97 (transmembrane protein 97)
- HEG1 (heart development protein with EGF like domains 1)
- IGFBP3 (insulin like growth factor binding protein 3)
- OSBPL9 (oxysterol binding protein like 9)
- DPYSL3 (dihydropyrimidinase like 3)
- ARID5B (AT-rich interaction domain 5B)
- LGALS3BP (galectin 3 binding protein)
- MXRA5 (matrix remodeling associated 5)
- AMOTL2 (angiomotin like 2)
- COL3A1 (collagen type III alpha 1 chain)
- CALD1 (caldesmon 1)
- NFKBIA (NFKB inhibitor alpha)
- ANOS1 (anosmin 1)
- NNT (nicotinamide nucleotide transhydrogenase)
- CCL2 (C-C motif chemokine ligand 2)
- HMGCS1 (3-hydroxy-3-methylglutaryl-CoA synthase 1)
- MCM7 (minichromosome maintenance complex component 7)
- CEP15 (centrosomal protein 15)
- SPARC (secreted protein acidic and cysteine rich)
- PXDN (peroxidasin)
- TES (testin LIM domain protein)
- PNMA2 (PNMA family member 2)
- PEX11A (peroxisomal biogenesis factor 11 alpha)
- NREP (neuronal regeneration related protein)
- SRSF1 (serine and arginine rich splicing factor 1)
- ANXA3 (annexin A3)
- ID4 (inhibitor of DNA binding 4)
- GBP1 (guanylate binding protein 1)
- CD24 (CD24 molecule)
- COL14A1 (collagen type XIV alpha 1 chain)
